estradiol homo sapiens gpl6947 gse23500 chdir
Homo sapiens, Enrichr library Drug Perturbations from GEO 2014

Study: GSE23500
Set type: genes differentially expressed after treatment with a drug or compound
Resource: http://www.ncbi.nlm.nih.gov/geo/

Up-regulated or higher (95):
ALDH1A3, ANXA1, ARPC2, ATP5F1A, ATP5F1EP2, ATP5PF, B2M, BGN, BTF3, CALM2, CCL2, CCN1, CCN2, COL1A1, COL6A3, CSRP1, CSTB, CXCL8, DNAJA1, DYNLL1, EIF4A2, FHL2, GABRP, GAPDH, GNAS,
GSTM1, H3P6, HMGN1, HSPA8, HSPE1, IGFBP5, JTB, KPNB1, LAMTOR5, LCN2, LDHA, LGALS1, LITAF, MMP7, MYH9, MYL12A, MYL6, NDUFB3, NDUFS5, NOL7, NPM1, NSA2, PALLD, PPA1, PRDX5,
PRNP, PSMA6, RPL10, RPL11, RPL12, RPL17, RPL18, RPL18A, RPL19, RPL21, RPL24, RPL31, RPL32, RPL35, RPL35A, RPL36AL, RPL41, RPL5, RPL6, RPL9, RPS15, RPS16, RPS2, RPS27, RPS27L,
RPS3, RPSA, RWDD1, SEC11A, SEC61G, SEPTIN2, SLC7A5P2, SLIRP, SNRPG, SRP14, SRP9, TAF15, TMSB10, TPM2, TRAM1, TSPO, TUBB, TXN, VIM, ZMPSTE24

Down-regulated or lower (132):
- TAGLN (transgelin)
- GPX1 (glutathione peroxidase 1)
- PLSCR3 (phospholipid scramblase 3)
- TIMP1 (TIMP metallopeptidase inhibitor 1)
- SERPINA3 (serpin family A member 3)
- MAGED1 (MAGE family member D1)
- COL4A1 (collagen type IV alpha 1 chain)
- TPD52L2 (TPD52 like 2)
- YWHAZ (tyrosine 3-monooxygenase/tryptophan 5-monooxygenase activation protein zeta)
- ACTB (actin beta)
- EEF1G (eukaryotic translation elongation factor 1 gamma)
- RPL39 (ribosomal protein L39)
- HBEGF (heparin binding EGF like growth factor)
- FLOT2 (flotillin 2)
- PFDN5 (prefoldin subunit 5)
- ACTG2 (actin gamma 2, smooth muscle)
- ORC6 (origin recognition complex subunit 6)
- COX8A (cytochrome c oxidase subunit 8A)
- ALDH9A1 (aldehyde dehydrogenase 9 family member A1)
- GJC1 (gap junction protein gamma 1)
- PSMB5 (proteasome 20S subunit beta 5)
- RPS15A (ribosomal protein S15a)
- ACOT7 (acyl-CoA thioesterase 7)
- CHCHD2 (coiled-coil-helix-coiled-coil-helix domain containing 2)
- FSCN1 (fascin actin-bundling protein 1)
- KRT14 (keratin 14)
- RPLP1 (ribosomal protein lateral stalk subunit P1)
- PCBP2 (poly(rC) binding protein 2)
- MDH2 (malate dehydrogenase 2)
- ITIH5 (inter-alpha-trypsin inhibitor heavy chain 5)
- SRSF4 (serine and arginine rich splicing factor 4)
- CST6 (cystatin E/M)
- RPS14 (ribosomal protein S14)
- RARRES1 (retinoic acid receptor responder 1)
- MMP12 (matrix metallopeptidase 12)
- MYADM (myeloid associated differentiation marker)
- WDR1 (WD repeat domain 1)
- EIF4A1 (eukaryotic translation initiation factor 4A1)
- MAPRE1 (microtubule associated protein RP/EB family member 1)
- MIF (macrophage migration inhibitory factor)
- EIF4G2 (eukaryotic translation initiation factor 4 gamma 2)
- TACSTD2 (tumor associated calcium signal transducer 2)
- PEA15 (proliferation and apoptosis adaptor protein 15)
- GLRX5 (glutaredoxin 5)
- SLC44A4 (solute carrier family 44 member 4)
- FARSB (phenylalanyl-tRNA synthetase subunit beta)
- ARL6IP5 (ARF like GTPase 6 interacting protein 5)
- ALKBH5 (alkB homolog 5, RNA demethylase)
- LOC729603
- POLR2F (RNA polymerase II, I and III subunit F)
- RBP1 (retinol binding protein 1)
- RPL13AP20 (ribosomal protein L13a pseudogene 20)
- CNN3 (calponin 3)
- HCG4 (HLA complex group 4)
- RPLP2 (ribosomal protein lateral stalk subunit P2)
- SEPTIN9 (septin 9)
- GSTP1 (glutathione S-transferase pi 1)
- ANXA2 (annexin A2)
- CCT7 (chaperonin containing TCP1 subunit 7)
- KRT81 (keratin 81)
- TIMM23 (translocase of inner mitochondrial membrane 23)
- ATP5F1A (ATP synthase F1 subunit alpha)
- PLIN3 (perilipin 3)
- PSMC3 (proteasome 26S subunit, ATPase 3)
- CLTB (clathrin light chain B)
- MT1X (metallothionein 1X)
- FAU (FAU ubiquitin like and ribosomal protein S30 fusion)
- ILK (integrin linked kinase)
- GABPB2 (GA binding protein transcription factor subunit beta 2)
- RPS19 (ribosomal protein S19)
- RPL37A (ribosomal protein L37a)
- MFGE8 (milk fat globule EGF and factor V/VIII domain containing)
- YWHAB (tyrosine 3-monooxygenase/tryptophan 5-monooxygenase activation protein beta)
- KLF6 (KLF transcription factor 6)
- CNN2 (calponin 2)
- HNRNPD (heterogeneous nuclear ribonucleoprotein D)
- GAS6 (growth arrest specific 6)
- PLOD1 (procollagen-lysine,2-oxoglutarate 5-dioxygenase 1)
- UBA52 (ubiquitin A-52 residue ribosomal protein fusion product 1)
- TEAD2 (TEA domain transcription factor 2)
- SERPINE2 (serpin family E member 2)
- CDAN1 (codanin 1)
- PSMB3 (proteasome 20S subunit beta 3)
- TRMT112 (tRNA methyltransferase activator subunit 11-2)
- FKTN (fukutin)
- HSP90AA1 (heat shock protein 90 alpha family class A member 1)
- YBX3 (Y-box binding protein 3)
- IGFBP7 (insulin like growth factor binding protein 7)
- TXNDC17 (thioredoxin domain containing 17)
- MAT2A (methionine adenosyltransferase 2A)
- RPS9 (ribosomal protein S9)
- SUN2 (Sad1 and UNC84 domain containing 2)
- IER3 (immediate early response 3)
- SRP14 (signal recognition particle 14)
- PSMD12 (proteasome 26S subunit, non-ATPase 12)
- B2M (beta-2-microglobulin)
- CALM3 (calmodulin 3)
- MACROH2A1 (macroH2A.1 histone)
- PRDX5 (peroxiredoxin 5)
- AURKAIP1 (aurora kinase A interacting protein 1)
- KLK5 (kallikrein related peptidase 5)
- VAMP8 (vesicle associated membrane protein 8)
- RN7SL1 (RNA component of signal recognition particle 7SL1)
- ADGRG1 (adhesion G protein-coupled receptor G1)
- SLC25A5 (solute carrier family 25 member 5)
- COX6B1 (cytochrome c oxidase subunit 6B1)
- YWHAH (tyrosine 3-monooxygenase/tryptophan 5-monooxygenase activation protein eta)
- CCND1 (cyclin D1)
- RPS3A (ribosomal protein S3A)
- SNRPD2 (small nuclear ribonucleoprotein D2 polypeptide)
- MSH3 (mutS homolog 3)
- ACTG1 (actin gamma 1)
- PARK7 (Parkinsonism associated deglycase)
- HES4 (hes family bHLH transcription factor 4)
- RPS4X (ribosomal protein S4 X-linked)
- EEF1A1 (eukaryotic translation elongation factor 1 alpha 1)
- CDH3 (cadherin 3)
- DSTN (destrin, actin depolymerizing factor)
- LILRB3 (leukocyte immunoglobulin like receptor B3)
- AMY1C (amylase alpha 1C)
- IFITM3 (interferon induced transmembrane protein 3)
- DKK3 (dickkopf Wnt signaling pathway inhibitor 3)
- CCR6 (C-C motif chemokine receptor 6)
- MRPL37 (mitochondrial ribosomal protein L37)
- RCC2 (regulator of chromosome condensation 2)
- TPM2 (tropomyosin 2)
- AKR1D1 (aldo-keto reductase family 1 member D1)
- NDUFA1 (NADH:ubiquinone oxidoreductase subunit A1)
- H3-3A (H3.3 histone A)
- VIM (vimentin)
- HSPB1 (heat shock protein family B (small) member 1)
- ATF4 (activating transcription factor 4)
